Organism: Rattus norvegicus
Source: Enrichr library TG GATES 2020
Set type: genes differentially expressed in rat or human cells and tissues after a compound
Resource: https://toxico.nibiohn.go.jp/english/

Genes (2154):
1700020N01Rikl, 4933427D14Rikl, Aadac, Aamdc, Aars1, Aatf, Abat, Abca2, Abcb1a, Abcb6, Abcc2, Abcc4, Abcc6, Abcd1, Abce1, Abcf1, Abcg2, Abcg5, Abhd14b, Abhd5, Abhd6, Abitram, Abl2, Ablim3, Abraxas1,
Abraxas2, Acad10, Acad11, Acadsb, Acat2, Acbd3, Acbd4, Acbd5, Acot12, Acot2, Acox3, Acss2, Actl6a, Actmap, Acyp1, Adam15, Adamts7, Adar, Adcy6, Adgrl1, Adh4, Adnp2, Adpgk, Adprm, Adprs,
Adra1d, Adra2b, Adrb2, Adsl, Aebp2, Aen, Afg2a, Afg2b, Aftph, Agfg1, Agmo, Ago1, Aimp1, Aimp2, Ajuba, Ak4, Ak6, Akap12, Akap13, Akap17a, Akap8, Akirin2, Akr1c3, AKR7A5, Aktip,
Alad, Alas1, Aldh18a1, Aldh1a3, Aldh1l1, Aldh4a1, Aldh5a1, Aldh6a1, Aldoc, Alg12, Alkbh1, Als2cl, Alyref, Amacr, Amfr, Amigo3, Anapc16, Ang, Angptl2, Angptl3, Ankhd1, Ankrd33b, Ankrd46, Anks4b, Ano7,
Ano9, Anp32b, Anpep, Dao, Apbb2, Apela, Apex1, Aplp2, Apoa2, Apon, App, Appbp2, Appl1, Appl2, Aptx, Arcn1, Arf4, Arf6, Arfgap1, Arfgap3, Arfip1, Arfrp1, Arhgap35, Arhgap39, Arhgap42,
Arhgef15, Arhgef2, Arhgef26, Arih1, Arih2, Arl1, Arl10, Arl13b, Arl14ep, Arl4a, Armc7, Armcx3, Arpc5l, Arpp19, Arrdc4, Arsa, Arsb, Arv1, Asah2, Asb3, Asb5, Ascc3, Asf1a, Ash2l, Asic1,
Asl, Asns, Atad3a, Atf3, Atf4, Atf6, Atg101, Atg13, Atg16l2, Atg9a, Atl2, Atl3, Atmin, Atoh8, Atp11a, Atp11c, Atp2b1, Atp6v0a2, Atp6v1a, Atpaf1, Atr, Atrn, Atrx, Atxn7l1, Azin2,
B3gnt2, Bag3, Bag5, Baiap2, Bambi, Banf1, Basp1, Baz1a, Bbc3, Bbs4, Bbs9, Bche, Bcor, Bcs1l, Bdh1, Best2, Bet1l, Bfar, Bhlha15, Bkgd, Blcap, Bloc1s4, Blzf1, Bmal1, Bmf,
Bnip1, Bnip3, Bod1, Bop1, Borcs8, Brd1, Brf2, Bri3, Bri3bp, Brix1, Brk1, Btaf1, Btbd10, Btbd9, Btg1, Btg2, Btg3, Bud23, Bysl, Bzw2, C11h21orf91, C12h12orf76, C13h1orf115, C1h19orf12, C1h19orf33,
C1h19orf48, C1h9orf40, C1qbp, C1qtnf3, C1qtnf4, C1rl, C1S1, C2cd2, C2cd5, C5h1orf122, C5h1orf50, C7h19orf25, C7h8orf33, C8h11orf65, C9h2orf69, C9orf72, Ca11, Ca14, Ca2, Ca3, Ca7, Cables1, Calu, Camlg, Cant1,
Cask, Casp12, Casp3, Casp4, Cav2, Cavin3, Cbll1, Ccar1, Ccdc107, Ccdc112, Ccdc127, Ccdc134, Ccdc137, Ccdc149, Ccdc174, Ccdc28b, Ccdc47, Ccdc66, Ccdc86, Ccdc90b, Ccdc97, Ccm2, Ccnc, Ccng1, Ccnyl1,
Cct6a, Cct8, Cd14, Cd1d1, Cd276, Cd2bp2, Cd59b, Cd93, Cdadc1, Cdc23, Cdc34, Cdc37l1, Cdc42se1, Cdc50b, Cdca5l1, Cdca7, Cdh11, Cdip1, Cdk12, Cdk13, Cdk2ap2, Cdk7, Cdkl4, Cdkn1a, Cdkn1b,
Cdkn2aip, Cdpf1, Cdr2, Cdt1, Cdv3, Cdyl, Cebpd, Cebpg, Cebpz, Cenpb, Cenpk, Cep120, Cep152, Cep170, Cep44, Cep57, Cep76, Cers6, Ces1c, Ces1d, Ces1e, Cetn2, Cfap90, Cflar, CGCT,
Cgn, Cgnl1, Cgref1, Chac1, Chac2, Chchd5, Chchd6, Chd1, Chd3, Cherp, Chic2, Chka, Chmp1b, Chpt1, Cideb, Cidec, Cilk1, Cinp, Cirbp, Cisd3, Cited4, Ciz1, Ckap4, Cks1b, Cks2,
Clasp1, Clcn3, Clcn5, Cldn10, Cldnd1, Clock, Clpx, Cmc1, Cmpk2, Cmss1, Cmtm6, Cnot11, Cntfr, Cntln, Coa7, Cobl, Cobll1, Cog3, Col4a5, Commd2, Commd6, Copg1, Copg2, Coq8a, Corin,
Cox18, Cpd, Cpn1, Cpne3, Cpped1, Cpsf6, Cpt1a, Cptp, Crb3, Crcp, Creb3, Crebl2, Crebrf, Crebzf, Creld2, Crem, Crip2, Crls1, Crym, Cryz, Csf1, Csnk2a2, Csrp2, Cstf1, Ctc1,
Ctdp1, Ctdspl, Ctnnal1, Ctps1, Ctps2, Ctr9, Ctsc, Ctsf, Ctsl, Ctu2, Cwc22, Cwc27, Cxadr, Cxcl13, Cyb5r3, Cyfip2, Cyp1a1, Cyp2d4, Cyp2j3, Cyp39a1, Cyp51, Cyp7a1, Dab1, Dact3, Dag1,
Daglb, Dapk1, Dars2, Daxx, Dcaf10, Dcaf5, Dcaf6, Dcaf8, Dcc, Dcp1b, Dctn4, Dcun1d5, Ddah1, Ddb2, Ddc, Ddias, Ddit3, Ddx1, Ddx10, Ddx18, Ddx20, Ddx21, Ddx27, Ddx31, Ddx39a,
Ddx39b, Ddx42, Ddx49, Ddx50, Ddx56, Decr2, Dennd2d, Deptor, Dera, Dhcr7, Dhdds, Dhfr, Dhrs1, Dhrs3, Dhrs7, Dhtkd1, Dhx36, Dhx40, Dhx58, Dimt1, Dipk1c, Dixdc1, Dkc1, Dmtn, Dnajb11,
Dnajb5, Dnajb9, Dnajc2, Dnajc21, Dnajc3, Dnlz, Dnmt3b, Dnph1, Dohh, Dph3, Dph5, Dpp4, Dpp6, Dpp8, Dpy19l3, Dpys, Dscc1, Dtl, Dtwd1, Duoxa1, Dus4l, Dusp10, Dusp5, Dusp7, Dxo,
Dzip1, E2f5, Eaf1, Echdc3, Edc3, Edem1, Edil3, Edrf1, Eed, Eef1akmt2, Eef1b2, Eef1d, Eef1e1, Eeig1, Eepd1, Efna5, Ehd4, Ehhadh, Ei24, Eif1a, Eif1ad, Eif2a, Eif2ak1, Eif2ak3, Eif2b1,
Eif2b3, Eif2s1, Eif2s2, Eif3a, Eif3b, Eif3c, Eif3d, Eif3g, EIF3J1, Eif4e2, Eif4e3, Eif4ebp1, Eif6, Eipr1, Elac2, Elapor1, Elavl1, Elf1, Elk4, Ell2, Elp1, Elp4, Elp5, Emc6, Emc9,
Emd, Eml4, Enc1, Enoph1, Enpp1, Enpp2, Enpp3, Entpd5, Eogt, Eola1, Epb41, Epb41l1, Epc2, Epcam, Epha2, Ephx1, Eprs1, Erbb3, Ercc6, Ercc8, Erh, Erln, Ermard, Esf1, Esrrg,
Etaa1, Etfdh, Ets2, Evi5, Exosc1, Exosc10, Exosc4, Exosc5, Exosc9, Ext1, Ext2, Extl1, Ezh2, Ezr, Faap20, Fabp12, Fabp4, Fabp5, Fabp7, Fads1, Fads2, Fam13c, Fam149a, Fam151b, Fam174c,
Fam184a, Fam220a, Fam3c, Fam72a, Fam76b, Fam98a, Fam98b-ps1, Farp2, Farsa, Farsb, Fasn, Fastkd3, Fat1, Fbxl12, Fbxl14, Fbxl3, Fbxl5, Fbxo15, Fbxo22, Fbxo30, Fbxo46, Fchsd2, Fdft1, Fdx2, Fech,
Fem1c, Fen1, Fgf21, Fgfrl1, Fggy, Fhl2, Fibin, Fig4, Fip1l1, Fkbp11, Fkbp5, Flad1, Flot2, Flvcr2, Fmo1, Fmo4, Fnip2, Fnta, Pfas, Fosl2, Foxa2, Foxk2, Fpgt, Fra10ac1, Frk, Frmpd4,
Frzb, Fsd1l, Ftsj3, Fubp1, Fut2, Fxr1, Fxyd1, Fzr1, G0s2, G3bp1, Gabpb1, Gadd45a, Gadd45g, Galm, Galnt1, Galnt11, Galp, Gapvd1, Gar1, Gars1, Gart, Gas5, Gatb, Gca, Gclm,
Gdap2, Gdf15, Gemin2, Get4, Ggct, Ghitm, Gin1, Gins1, Gla, Glrx2, Glrx3, Glyatl2, GM20517, Gm2a, GM50478, Gmppb, Gmps, Gnai3, Gnat1, Gnl2, Gnl3, Gnpnat1, Golga5, Golm1, Golph3l,
Golt1b, Gopc, Gorab, Gosr1, Gosr2, Gpalpp1, Gpam, Gpatch11, Gpatch4, Gpn1, Gpn2, Gpn3, Gpr108, Gpr146, Gpr155, Gpr19, Gprasp3, Gprc5c, Grb10, Grb7, Grm8, Grpel2, Gstcd, Gstm3, Gstm4,
Gtf2e2, Gtf2f2, Gtf2h1, Gtf2h2, Gtf2h3, Gtf2i, Gtf3a, Gtpbp2, Gtpbp4, Gucd1, Gucy1b2, Guk1, Gulo, H1f0, H2-q7-ps1, H2AW, H6pd, Hacl2, Hars1, Hars2, Haus6, Haus8, Hccs, Hcfc2, Hdac11,
Hdhd2, Hdhd3, Heatr1, Hectd2, Helq, Helz2, Herpud1, Hes6, Hfe, Hgh1, Hgs, Hgsnat, Hibch, Hinfp, Hivep1, Hmgcs1, Hmox1, Hnf1a, Hnrnpa0, Hnrnpa1, Hnrnpa3, Hnrnpd, Hnrnpdl, Hnrnpf, Hnrnph1,
Hnrnpu, Hoga1, Homer1, Hook3, Hpn, Hps1, Hs2st1, Hsd17b7, Hsdl2, Hsf1, Hsp90b1, Hspa13, Hspa4l, Hspa5, Hspb8, Hspbap1, Htatip2, Hyls1, Hyou1, Iars1, Ica1, Icam1, Ice1, Icoslg, Id1,
Id2, Id3, Idh1, Idi1, Ier2, Ier3, Ifi27l2a, Ifrd1, Ifrd2, Ift122, Ift20, Ift54, Igf2r, Igfbp1, Igfbp3, Igfbp6, Il13ra2, Il23a, Imp3, Impa1, Impdh2, Ing1, Inip, Inmt, Insig2,
Ints6, Ipo11, Ipo4, Ipo5, Ipo7, Iqcc, Ireb2, Irf2bp2, Irx1, Islr, Isoc1, Isyna1, Itfg2, Itga6, Itga7, Itgb1bp1, Itpkc, Ivd, Iws1, Iyd, Jam2, Jam3, Jcad, Jmjd6, Josd2,
Jpt1, Jpt2, Jun, Jund, Kalrn, Kank1, Kansl2, Kat14, Kat2b, Kat5, Katna1, Katnb1, Kcnh1, Kctd13, Kctd15, Kctd20, Kdelr3, Kdm1a, Kdm3a, Kdm5a, Kdm6a, Kdm7a, Kdm8, Kdsr, Khsrp,
Kiaa1191, Kif16b, Kif1a, Kif26b, Klc1, Klf10, Klf11, Klf6, Klhl15, Klhl2, Kmo, Kng2, Kpna4, Kpna6, Kpnb1, Krcc1, Krr1, Krt18, Kti12, L3mbtl3, Lamtor3, Large1, Larp1, Las1l, Ldaf1,
Ldhd, Lemd2, Leo1, Lgals9, Lgalsl, Lgr4, Lgsn, Lhpp, Lias, Lima1, Limk2, Litaf, Lman1, Lmbr1, Lmo4, Lmo7, LOC100909675, LOC100910424, LOC100911038, LOC100911534, LOC100911553, LOC100911627, LOC100912002, LOC100912031, LOC100912041,
LOC100912093, LOC100912991, LOC100913005, LOC102546432, LOC102547700, LOC102549726, LOC102551991, LOC102552343, LOC102552369, LOC102553109, LOC102554026, LOC102554481, LOC102555377, LOC102555400, LOC102555635, LOC102556004, LOC134484068, LOC684841, Lox, Lpar1, Lpgat1, Lpl, Lrat, Lrif1, Lrp1,
Lrp11, Lrp3, Lrp6, Lrrc28, Lrrc36, Lrrc47, Lrrc59, Lrrfip1, Lrrfip2, Lsg1, Lsm1, Lsm3, Lsm8, Lss, Lto1, Ltv1, Luc7l1, Ly6g6e, Lyar, Lyrm1, Lyrm2, Lyrm9, Lysmd2, Lysmd3, Lysmd4,
Lyst, Macir, Mad1l1, Mad2l2, Maff, Mafg, Mafk, Maged1, Maged2, Magohb, Mak16, Man1b1, Manba, Manea, Manf, Map2k1, Map4k4, Mapk3, Mapk8, Mapk8ip1, Mapk9, Mapkapk2, Mapkapk3, Mapre2, Mars1,
Masp2, Mast4, Mbd1, Mblac1, Mbnl2, Mbnl3, Mboat1, Mbtps2, Mccc1, Mcf2l, MCHM2, Mcm3, Mcm5, Mcm6, Mcm7, Mcts2, Mdfic, Mdm2, Mdm4, Mdn1, Mdp1, Me1, Mecp2, Med17, Med19,
Med21, Med7, Med9, Mef2d, Men1, Meox2, Metrnl, Mettl13, Mettl14, Mettl16, Mettl18, Mettl2a, Mettl3, METTL7A1, Mex3b, Mex3c, Mex3d, Mga, Mgat2, Mgll, Mgme1, Mgst2, Micu1, Mid1ip1, Mideas,
Mims1, Mims2, Minpp1, MINUTE, Mios, Mipep, Mir1199, Mis12, Mknk2, Mkrn2, Mlec, Mllt10, Mlnr, Mmachc, Mmgt1, Mmgt2, Mmp14, Mmp2, Mmut, Mnat1, Mogs, Morc2, Morc3, Morf4l2, Mpdz,
Mphosph10, Mphosph6, Mplkip, Mrm3, Mrnip, Mrpl17, Mrpl24, Mrpl38, Mrpl47, Mrpl55, Mrps14, Mrps18b, Mrps2, Mrps34, Mrto4, Msmo1, Msra, Msrb2, Mta3, Mtap, Mtfp1, Mthfr, Mthfsd, Mtpap, Mus81,
Mvk, Mybbp1a, Mybl1, Myc, Mylk, Myo1d, Myo5b, Mysm1, N4bp1, N4bp2l2, Naa10, Naa12, Naa15, Naa20, Naa25, Naa60, Nadk, Nadk2, NAIP3, Nans, Nars1, Nat10, Nat8, Nat8f4, Nat8f5,
NAT8F6, Nat9, Ncdn, Nceh1, Nck1, Ncoa5, Ndc1, Ndrg2, Ndst1, Ndufaf4, Nectin1, Nectin3, Nedd4l, Cdk8, Nek6, Nelfa, Nelfe, Neu2, Neurl3, Nfe2, Nfe2l2, Nfib, Nfil3, Nfkb2, Nfkbib,
Nfu1, Nfx1, Nfya, Ngdn, Ngrn, Nhej1, Nherf1, Nhlrc2, Nif3l1, Nifk, Nip7, Nipsnap3b, Nisch, Nit2, Nktr, Nle1, Nln, Nlrx1, Nmd3, Nme3, Nnmt, Nob1, Noc2l, Noc4l, Nol11,
Nol12, Nol8, Nol9, Nolc1, Nop14, Nop16, Nop2, Nop56, Nop58, Nop9, Nopchap1, Nox4, Npat, Nphp1, Nqo2, Nr0b2, Nr1h4, Nr2c2ap, Nr3c2, Nr4a2, Nrep, Nrf1, Nrg1, Nrip1, Nsd3,
Nsdhl, Nsfl1c, Nsmce2, Nsmf, Nsrp1, Nsun2, Nsun5, Nt5c3b, Ntmt1, Nucleolin, Nudcd1, Nudcd2, Nudt12, Nudt14, Nudt5, Nudt9, Nufip1, Nufip2, Nup153, Nup205, Nup42, Nup43, Nup54, Nup58, Nup62,
Nupr1, Nus1, Nvl, Nxt1, Oaz2, Ociad2, Ofd1, Omp, Ophn1, Oplah, Orc2, Orc4, Orc5, Orc6, Oser1, Osgin1, Osgin2, Otub2, Otud1, Otud4, Otud6b, Oxnad1, Oxsr1, P2ry14, Pa2g4,
Pabpc1l2a, Pabpc4, Pacrgl, Pafah1b1, Pafah1b2, Pak1ip1, Palm2akap2, Palmd, Pank1, Papola, Papss1, Paqr7, Parl, Parp16, Parp2, Parva, Paxbp1, Pbdc1, Pcbp2, Pcbp4, Pcdh18, Pcf11, Pcgf5, Pck2, Pcna,
Pcnx1, Pcsk6, Pcsk9, Pdcd11, Pdcd2, Pdcd2l, Pdcl, Pdcl1-ps1, Pde12, Pde4b, Pdgfa, Pdia4, Pdia5, Pdk4, Pdp1, Pdp2, Pdrg1, Pdzd8, Pelo, Per2, Pes1, Pfdn4, Pfkfb2, Pfkfb3, Pgam5,
Pggt1b, Pgm1, Phf19, Phf7, Phgdh, Phka1, Phlda3, Phldb2, Phtf1, Phtf2, Piga, Pigp, Pigt, Pik3c2g, Pink1, Pinx1, Pip4p2, Pla2g12a, Plaa, PLAC9A, Plaur, Plbd2, Plcxd2, Plekha1, Plekha6,
Plekhb1, Plekhf2, Plin2, Plk2, Plpp5, Plpp7, Pls1, Plxna1, Plxna2, Plxna3, Plxnb2, Pmepa1, Pmm2, Pmp22, Pnck, Pnkd, Pnn, Pno1, Pnrc2, Poc5, Poglut2, Pold2, Polr1a, Polr1b, Rpa2, Polr1c,
Polr1e, Polr1f, Polr1h, Polr3d, Polr3e, Polr3f, Polr3g, Pomgnt1, Pomk, Pop7, Ppa1, Ppan, Pparg, Ppat, Ppfibp2, Ppid, Ppie, Ppil3, Ppil4, Ppm1g, Ppp1r12a, Ppp1r15a, Ppp2ca, Ppp2r1b, Ppp2r2d,
Ppp2r5e, Pprc1, Ppwd1, Prcd, Prcp, Preb, Prelid2, Prelid3b, Prep, Prex1, Prickle1, Prim2, Prkaa2, Prkcz, Prkd2, Prkra, Prkrip1, Prmt2ip, Prmt3, Prmt5, Prmt7, Prorsd1, Proser2, Prox1, Prpf3,
Prpf39, Prpf4b, Prps1, Prr5, Prrc1, PRSS43, Prxl2c, Psat1, Psmd14, Psmd9, Psme3ip1, Psmg2, Psmg3, Pspc1, Psph, Ptbp1, Ptbp2, Ptcd3, Ptges3, Ptgr1, Ptms, Ptpn21, Ptpn23, Ptprd, Ptprf,
Ptrh1, Ptrh2, Pus1, Pus3, Pus7l, Pvr, Pxylp1, Pycr2, Pygl, Pygm, Pygo2, Qprt, Qsox2, Qtgal, Qtrt1, Rab24, Rab34, Rab3gap2, Rab40b, Rab5a, Rab5if, Rab6a, Rabggtb, Rad17, Rae1,
Rai14, Rala, Ralb, Ralgapa1, Ralgps2, Ranbp2, Rangap1, Rangrf, Rap2c, Rapgef2, Raph1, Rarg, Rars1, Rasgef1b, Rassf1, Rassf3, Rb1cc1, Rbbp5, Rbbp8, Rbm10, Rbm15b, Rbm17, Rbm19, Rbm26, Rbm34,
Rbm39, Rbm7, Rbm8a, Rbms1, Rbpms2, Rbsn, Rcc2, Rcn1, Rcor3, Rdh11, Reep5, Relb, Repin1, Reps1, Retreg2, Retreg3, Rexo2, Rfc2, RGD1309310, RGD1562890, RGD1564480, Rgp1, Rgs17, Rgs5, Rhbdd1,
Rhbdf2, Rhob, Rhobtb1, Ribc1, Rif1, Rig1, Rilpl1, Rimbp2, Rin2, Rint1, Riok1, Riok2, Riok3, Riox1, Riox2, Rmp24, Rnase12, Rnase4, Rnd1, Rnd2, Rnd3, Rnf111, Rnf126, Rnf128, Rnf138,
Rnf141, Rnf145, Rnf146, Rnf151, Rnf181, Rnf185, Rnf20, Rnf213, Rnf39, Rnf4, Rnf6, Rnf8, Rnls, Rnmt, Rnps1, Rora, Rpf2, Rpl12, Rpl26l1, Rpl7l1, Rpp14, Rpp38, Rprm, Rps27l, Rps5,
Rps6ka5, Rad1, Rraga, Rras2, Rrp1, Rrp12, Rrp15, Rrp1b, Rrp8, Rrp9, Rrs1, Rsbn1, Rsrc2, RT1-Ba, RT1-S3, Rusc2, Ruvbl1, Ruvbl2, Rwdd3, Rwdd4, S100g, Sac3d1, Sack1h, Sanbr, Saraf,
Sarnp, Sars1, Sbds, Sc5d, Scaf11, Scamp4, Scap, Scarb2, Scfd1, Scn1b, Scnm1, Scnn1a, Scpep1, Sdad1, Sde2, Sdf2l1, Sdha, Sec11a, Sec14l2, Sec16a, Sec22b, Sec23b, Sec24b, Sec24d, Selenok,
Selenos, Sema3c, Sema4g, Serinc5, Serp1, Setd4, Sez6, Sf3b5, Sfr1, Sfxn5, Sgf29, Sgms1, Sgpl1, Sh3bgrl, Sh3bp5, Sh3gl3, Sh3glb2, Shb, Shc1, Shc4, Shf, Shprh, Shq1, Shroom1, Siae,
Siah1, Siah2, Sidt2, Siglecf, Sigmar1, Simc1, Siral2, Siva1, Skil, Slain2, Slc10a3, Slc10a7, Slc13a2, Slc13a3, Slc16a1, Slc16a12, Slc16a6, Slc17a2, Slc1a2, Slc1a3, Slc1a4, Slc22a30, Slc22a4, Slc22a5, Slc22a7,
Slc23a2, Slc25a1, Slc25a10, Slc25a13, Slc25a15, Slc25a16, Slc25a23, Slc25a28, Slc25a37, Slc25a48, Slc26a8, Slc27a1, Slc2a4, Slc30a1, Slc30a5, Slc30a7, Slc31a1, Slc34a3, Slc35b1, Slc35b4, Slc35d2, Slc35e1, Slc35e3, Slc35f6, Slc39a10,
Slc39a4, Slc39a6, Slc3a2, Slc41a2, Slc43a1, Slc44a1, Slc46a3, Slc4a1ap, Slc4a3, Slc6a12, Slc6a13, Slc6a20b, Slc6a4, Slc6a9, Slc7a1, Slc7a11, Slc7a5, Slc9a6, Slco1a4, Slco1b2, Slco2a1, Slco2b1, Slf2, Slmap, Sltm,
Slx9, Smad5, Smagp, Smarca2, Smarca5, Smchd1, Smim1, Smim14, Smim24, Smim7, Smn1, Smndc1, Smpd2, Smpdl3b, Smyd5, Snap29, Snapc3, Snapc5, Snrpa1, Snrpd1, Snrpd3, Snrpf, Snupn, Snx10, Snx14,
Snx16, Socs7, Son, Sorbs2, Sorbs3, Xdh, Sorl1, Sowahb, Sowahc, Sox17, Sox6, Spa17, Spata2L, Sphk2, Spink1, Sppl2a, Sprtn, Spsb1, Spsb3, Sqstm1, Srebf2, Srek1, Srf, Srfbp1, Srp19,
Srp54a, Srp68, Srp9, Srpk1, Srpk3, Srrd, Srsf1, Srsf10, Srsf11, Srsf2, Srsf5, Srsf6, Srxn1, Ss18, Ssbp1, Ssr2, Ssr3, Ssu72, St8sia3, Stambpl1, Stard13, Stbd1, Stim1, Stim2, Stk17b,
Stk4, Stk40, Stn1, Strn4, Stt3a, Stx18, Stx5, Suco, Sugt1, Sult1c2a, Sumf1, Suox, Supt20h, Surf6, Svip, Swsap1, Syncrip, Syne2, Sys1, Tab3, Tacc2, Tada2a, Taf1b, Taf1c, Taf1d,
Taf4b, Tafa1, Tardbp, Tars1, Tasor2, Tasp1, Tatdn3, Tax1bp3, Tbc1d14, Tbc1d15, Tbc1d31, Tbc1d9, Tbl3, Tbpl1, Tbrg4, Tbx3, Tcea1l1, Tcea3, Tcerg1, Tcf7, Tcf7l1, Tcf7l2, TCPM1, Tdp1, Tdp2,
Tdrd3, Tead2, Tef, Tefm, Tenm2, Tent5a, Tepsin, Tet2, Tex10, Tex30, Tfb1m, Tfcp2, Tfe3, Tfg, Tfpt, Tfrc, Tgfa, Tgfbi, Tgif1, Tgm2, Tgs1, Thap7, Them4, Thg1l, Thnsl1,
Thoc1, Thoc5, Thoc6, Thop1, Thrsp, Thumpd3, Ticam1, Tifa, Timcc, Timm10, Timm10b, Timm17a, Timm8a1, Timm8b, Timm9, Timp3, Tiparp, Tjp3, Tma16, Tmbim6, Tmcc1, Tmed3, Tmed5, Tmed7, Tmed9,
Tmem106b, Tmem106c, Tmem11, Tmem115, Tmem123, Tmem144, Tmem147, Tmem161b, Tmem177, Tmem184c, Tmem185b, Tmem230, Tmem268, Tmem37, Tmem39a, Tmem41b, Tmem68, Tmem87b, Tmem98, Tmlhe, Tnfaip1, Tnfaip8l1, Tnfrsf12a, Tnfrsf21, Tnrc6a,
Tom1l3, Tomm20, Tomm5, Tor3a, Tox4, Tp53bp2, Tp53inp1, Tp53inp2, Tp53rkb, Tpcn1, Tpp1, Tpp2, Tpr, Tra2a, Tra2b, Trabd, Traf2, Trak2, Trappc4, Trdmt1, Trib3, Trim2, Trim27, Trim39, Trip6,
Trit1, Trmt1, Trmt10a, Trmt10b, Trmt10c, Trmt2a, Trmt6, Trmt61a, Trub1, Tsc22d2, Tsc22d3, Tsen15, Tsen2, Tsen54, Tsfm, Tsnax, Tspan6, Tspan8, Tspyl2, Tspyl4, Tsr1, Tsr3, Tssc4, Tst, Ttc27,
Tti1, Ttpal, Tuba4a, Tubb2a, Tubb4b, Tubb5, Tubb6, Tusc2, Tut1, Txlng, Txndc5, Txnl4b, Txnrd1, Txnrd3, Tyk2, Tyw2, U2af1, U2af1l4, Uap1l1, Uba5, Uba7, Ube2f, Ube2g2, Ube2h, Ube2j1,
Ube2v2, Ube3a, Ube4b, Ubiad1, Ubr7, Ubtd2, Ubtf, Ubxn4, Ufl1, Ufm1, Ugdh, Uggt1, Ulk2, Umps, Unc119, Unc5b, Upf3b, Uqcc4, Urb1, Uri1, Usp1, Usp10, Usp2, Usp28, Usp32,
Usp36, Usp6nl, Uspl1, Utp14a, Utp15, Utp18, Utp20, Utp23, Utp25, Utp3, Utp4, Vars1, Vasp, Vav2, Vcf1, Vcpip1, Veph1, Vhl, Vill, Vldlr, Vma22, Vnn1, Vps13c, Vps26a, Vps26c,
Vps33b, Vps37a, Vps41, Vrk1, Wars1, Wbp1l, Wbp2, Wbp4, Wdr12, Wdr3, Wdr43, Wdr44, Wdr46, Wdr48, Wdr5b, Wdr70, Wdr74, Wdr75, Wdr89, Wdr91, Wdtc1, Wee1, Whr1, Wnk1, Wnt2,
Wtap, Xiap, Xpo4, Xpo6, Xpot, Xrcc1, Xrcc4, Xylt2, Yars1, Ybx3, Yeats2, Yju2b, Ypel3, Ypel5, Ythdf1, Ythdf2, Ywhag, Ywhah, Zbtb1, Zbtb10, Zbtb18, Zbtb21, Zbtb34, Zbtb44, Zbtb8a,
Zc3h7a, Zc3h8, Zcchc10, Zcchc24, Zcchc3, Zcchc7, Zcchc9, Zdhhc23, Zfand2a, Zfand2b, Zfas1, Zfhx3, ZFP114, ZFP133-PS, Zfp142, Zfp143, Zfp202, Zfp207, Zfp236, Zfp280c, Zfp280d, Zfp322a, Zfp330, Zfp358, Zfp367,
Zfp36l2, Zfp386, Zfp455l1, Zfp467, Zfp513, Zfp518a, Zfp518b, Zfp521, Zfp568, Zfp593, Zfp597, Zfp598, Zfp61, Zfp612, Zfp622, Zfp639, Zfp644, Zfp652, Zfp655, Zfp664, Zfp688, Zfp703, Zfp770, Zfp777, Zfp780b,
Zfp787, Zfpl1, Zfr, Zfr2, Zftraf1, Zfx, Zfyve16, Zfyve26, Zmym1, Zmym4, Zmym5, Zmynd19, ZNF35, ZNF436, Znhit6, Znrd2, Znrf2, Zpr1, Zranb2, Zscan12, Zscan26, Zscan5b, Zswim5, Zswim7, Zwint,
Zxdb, Zyg11b

Gene list: 9hr ethionamide
